# LJP006 BT20 3H-KIN001-043-10

Organism: Homo sapiens
Source: Enrichr library LINCS L1000 Chem Pert
Set type: genes differentially expressed after treatment with a drug or compound
Resource: https://clue.io/

Up-regulated or higher (29):
ADIRF, ASPN, BTG3, CDKN1C, CHAC1, EGFR, FOLR1, GJA1, GPM6B, KRT17, LCN2, LMO4, MSLN, MYRF, NFKBIA, PFKL, PON2, RELN, RGCC, RGS5, RRAGD, S100A8, S100P, SAT1, SERPINA1,
SLPI, SULT1C2, VCAM1, VDAC1

Down-regulated or lower (24):
GATA2, H4C3, CANT1, DNAJB1, SLC20A1, BTG2, SMAD7, FZD7, CNOT4, CDCA4, AZGP1, CDC25A, NKG7, ARID4B, GATA3, CHGB, INSM1, TRDV3, HSPA8, DENND1B, TRD, CCNF, ZFP36, CCNE2
